Organism: Homo sapiens
Source: Enrichr library L1000 Kinase and GPCR Perturbations
Set type: genes differentially expressed after knockdown, knockout, mutation or overexpression of the named gene
Resource: https://clue.io/

Up-regulated or higher (300):
AACS, AANAT, ABCA6, ABCB8, ACR, ADAM15, ADAMTSL4, ADCYAP1, AGBL3, AGGF1, AIPL1, AKAP3, ALKBH1, ALPP, ANKRD26, ANKRD53, AP2A2, APC2, APEH, APOL2, AQP2, ARFGEF2, ARID3A, ART4, ASB4,
ASB7, ASCL1, ASPN, ATP2B3, ATXN2L, ATXN7L3B, B3GALT1, B4GALT7, BAZ2A, BBS9, BMP3, BPNT1, C14ORF56, CABYR, CACNA2D1, CACNG2, CBLB, CCDC81, CCNI, CDH20, CEP104, CFAP46, CFAP70, CHRNB1, CINP,
CLCNKB, CLEC10A, CNOT4, CNOT8, CORO7, CPA4, CPED1, CPLX2, CRIP1, CRYBB1, CS, CSDC2, DDX23, DGKE, DHDDS, DKK4, DLGAP4, DNAJB12, DNAJC28, DOK1, DTNA, DTX3, DYNC2LI1, EBLN2, ELOB,
ELSPBP1, EMX1, EPCIP, ERG28, ETV6, EVPL, F10, FAM182A, FAM76A, FAU, FBXW10B, FGA, FGF8, FGF9, FLJ13224, G6PC2, GABRD, GAPDHS, GDI2, GEMIN7, GIT1, GJC2, GLUD2, GM2A, GNAI3,
GPR32, GRIK4, GRK1, GRM2, GTPBP10, H1-3, H2BC13, HCG4B, HCRTR2, HIC2, HMGCS1, IKZF4, IL1A, INKA2, INSL6, IQCC, KCNH1, KCNJ1, KCNJ10, KCNK15, KDM4D, KIF17, KIF26B, KLHL11, KLHL24,
KRT19P2, KRTAP2-4, LILRB2, LOC100287483, LOC100288594, LOC100505960, LOC100506571, LOC100507284, MACIR, MAGEB3, MAGEB4, MAGEL2, MAN1A2, MAP2K5, MAP3K7, MARCHF5, MGAT4C, MGC2752, MINDY2, MIP, MIR622, MLLT10, MMP16, MOGS, MROH9,
MRPL22, MTCL2, MTMR10, MX1, MYH14, MYOD1, MZF1, NAT8B, NAT9, NDRG3, NEUROG3, NF1, NKRF, NLRP2, NMT1, NOC4L, NPFF, NPY4R, NSUN3, NUDT13, NUP214, OCLM, OLA1, OPN1SW, OR12D2,
OR7A5, OR7E19P, OSBP2, OSR2, OTUD7B, OXCT1, OXCT2, P2RX3, PANK3, PCDHB13, PCDHB17P, PCDHB3, PCYT2, PDE5A, PDHA2, PEF1, PGAP1, PHC3, PHEX, PHF10, PHF3, PI15, PML, PMS2P5, POLI,
POLR2G, POLR2I, POU3F3, PRCC, PRDM9, PRSS23, PRX, PSMC5, PTGS2, PVT1, QSER1, RAB9BP1, RANGAP1, RBFA, RBFOX1, RBMS2, RECQL5, RGS14, RNASEH1, RPL23A, RPL32, RPLP0, RPS10, RPS18, RPS23,
RRM1, RS1, SCAMP1, SCARB1, SEC63, SENP2, SEPTIN11, SERPINB7, SF3B2, SGF29, SIVA1, SLC12A4, SLC16A2, SLC19A1, SLC24A1, SLC2A9, SLC5A12, SNCG, SNRNP200, SNRPA1, SNX17, SNX3, SOCS7, SOX14, SPATA31C2,
SPATA6, SPOCK3, SREK1IP1, SSBP1, STMN4, SYNJ1, TAF4, TAFAZZIN, TAS2R1, TAS2R3, TDRD1, TDRD3, TECTA, TEX13A, TEX28, TFCP2, TIGD6, TMEM248, TMEM94, TONSL, TP53I3, TREH, TRPM1, TSR3, UBE3A,
UBXN4, UNC5C, UPK3A, URB1, USP29, USP32, VPS35, VPS39, WNT7A, XIAP, YIPF1, YY2, ZBED4, ZBTB44, ZCCHC4, ZIC4, ZNF205-AS1, ZNF224, ZNF280B, ZNF287, ZNF337, ZNF384, ZNF493, ZXDB, ZXDC

Down-regulated or lower (300):
GRB10, SIT1, FBXL14, ZNF202, TRIM33, PDE6G, ENTPD7, UBE2I, FOXC2, ZNF385D, TROAP, LINC01711, MAGEF1, VPS13D, GRM3, SOX12, LGALS8, CRYBB3, GRIK3, HTR6, NCKAP1, CYP27A1, TMEM121, CLSTN3, ASRGL1,
ELK4, ASPM, IL21, LRP1B, CSTF2, HSBP1, CSRP3, AASS, FARS2, SLC17A2, PRO2964, OSBPL10, DHRS7, LRFN3, TTC4, CD22, SSX3, ENTPD2, JMJD6, RTCB, GPR75, MYH6, ABHD6, PPP6R3, LILRB3,
ZNF266, PSD, KEL, AFG3L2, PRPF38B, KIF18B, CHPF2, FSTL4, LIMK1, UGT8, PEPD, RIMBP2, PRPSAP2, CREB3L1, SEMA3G, PRG4, EPB41L4B, ITGA2B, CASK, MACF1, HPF1, CDKN2D, IRX5, FNBP4, TGS1,
MUSK, CMKLR2, MORC2, UBE2M, SDHB, IL1RAPL1, LY6G6D, DCAF1, OR2H2, NRG2, TIMM8A, NIN, COA1, VCX2, SFXN1, USP9X, EXTL3, CCNF, TMC7, PREX2, LSM12, TRIP6, P2RY10, DPF2, REXO4,
PHF24, YTHDF2, ANO1, RESF1, PBRM1, OTUB2, GRB14, DNMT3B, HACD1, GLI1, MMP3, NLGN3, MRPL24, DRD3, SMG6, CTDSPL, LSM14A, IL36R, PLP2, USP47, RRP8, CEBPG, RPL13P5, KAT6A, HOXB3,
FEN1, SKIC2, ULK4, GP1BA, SLC13A2, PYY, RPS27, HS3ST3B1, DGCR8, FAN1, C6orf47, EIF1, ABCA1, CBX7, TECPR2, BIRC5, TP53TG5, FGFBP1, ANKMY1, RRN3, TXNL4B, NANS, NCBP3, FCN1, DNTTIP2,
SPCS3, F12, EVI5, GNG12, LRRC20, COLEC11, TNFRSF13B, THEM6, UBXN2B, ADGRV1, PRPF39, CCNL1, C5AR2, HYDIN, C1QTNF1, LOC100130331, PIWIL1, NOTCH2NLA, MAGEH1, HPGD, SUV39H1, APOBEC3A, WHRN, PRKN, HSD3B2,
GRIP1, KCNC1, GLRA2, KCNAB3, TIAM1, PTGES2, PGAP4, GSDME, DDX28, MYOG, PLEKHA5, CACNB4, HNRNPH3, CD320, MSL3, HAS2, BAIAP2L2, STYK1, ACP6, DELEC1, IMPG2, POLR3F, DMRT1, ARHGAP22, MMP25,
HJURP, UBE3B, IGH, PPP3CB, CENPQ, IGKV1D-8, KCNJ14, PRSS53, TRBC2, ARSD, GIPR, AAGAB, DENND6B, VDR, CCDC30, CSF2, ITGAX, ALLC, TTLL3, SLC28A1, IL36A, NR2C1, ABCD4, FOXD3, KIAA1654,
CCDC106, NDEL1, CHRNE, HABP4, INO80D, NBL1, PACSIN2, OLIG2, MDC1, CYP2F1, AP1S2, ATAD3A, ZNF227, RAB3B, C22orf46P, DDHD2, SOX10, SLC9A7, VTI1B, PRR3, IGHA1, EXOSC1, IER3, CD28, RPS13,
UTP25, IHH, DNAL4, PFKFB3, BIK, TNFRSF14, TNR, IFNA6, PRPS1, TRPC7, SH3BP1, SPRY4, PCDHA5, PIGT, KCNA3, CAV2, KLK15, BEST1, ATP6V1D, ACTN2, CEACAM21, RBM19, TAF9, ICMT, SP2,
CARD8, ALG6, CIDEC, NRF1, SCTR, DLGAP1, RABGAP1, RBM4, TFDP3, ROS1, SHOC2, KIF15, LRRC61, CLNS1A, TNPO2, ZFP37, GYG2, CXCR6, ELP4, H1-6, SH2D2A, MEP1B, TIMELESS, SLC35B1, CBX1

Set: GPR37 knockdown 96h HCC515
